ADRA2C knockdown 96h HA1E
Homo sapiens, Enrichr library L1000 Kinase and GPCR Perturbations

Set type: genes differentially expressed after knockdown, knockout, mutation or overexpression of the named gene
Resource: https://clue.io/

Up-regulated or higher (300):
ZNF507, MYH7, FAM174B, ANGEL2, ZNF688, KALRN, SGCD, LRRC2, SNCB, TEX13A, NRAP, FFAR3, HCFC1, TNKS, TMPRSS5, TP53I11, MTMR1, MTCH1, IL10, USP29, IKBKB, PRKACA, SLC66A3, PGRMC1, MTOR,
R3HCC1L, FAM204A, IKZF5, SRSF10, SENP2, PRAMEF10, ZNF221, MECP2, GPR50, RAP2B, ADORA1, ZFPL1, OTUB1, PRDM12, SNTB2, AMOT, INPP5K, ZC3H15, SLC6A15, IDS, ULBP1, MOGAT2, ZNF148, CHAT, SYNJ1,
CCDC33, CD84, TBC1D22B, HSD3B1, MCM3AP, GUCY2F, TAAR3P, MTF1, TBL2, TMEM8B, LCOR, ZNF286A, SIGLEC8, PAPOLG, BRAP, TOR1AIP1, EYA3, MCF2, ARL2BP, ARSD, DNAJC4, CRKL, RAB11FIP2, MBTPS1, C5,
LATS1, P2RY6, CABP2, PACC1, FAM90A1, ZBTB33, PRSS22, KMT2D, CDK2, CHD5, TBX10, IL19, MATN1, ZBTB14, LOC157562, VPS13D, TRIM10, RAP1GAP, KCNE2, MC5R, CACNA1S, PCYT1A, LOC100131510, MOSPD2, CCPG1,
PTPN12, FAM76A, TULP1, OCM2, JAK3, IL17RA, GH2, MAPK14, PEX16, EFCAB6, QSER1, WNT7A, TAS2R9, NXPH4, ATP2B3, ICOSLG, SIGLEC9, PSG11, KIAA1654, CTAGE1, CACNB1, GRIN2C, HCG4B, RASGRP2, IL12RB1,
GCC2, IDI2-AS1, DOCK5, EDRF1, PITPNA, API5, COQ8A, KRTAP4-7, SYN3, KCNK15, ACAP2, AP4E1, RNASEL, RAB6A, HLCS, PDX1, ARL15, LILRP2, ACKR5, OBSCN, LOC257152, SLC9A8, PINK1, WAPL, IL25,
TBX1, GPR132, LOC100130331, AMELX, PNPLA2, PTENP1, CYTH4, TEX13B, CUL3, HRH2, ROS1, PDGFA, TRDN, ANKRD34C, PRPF40A, RUNX1, LRFN3, ZFYVE9, GABRG3, ARSB, RASGRF1, TREM1, KATNIP, P2RX2, TCAP,
VIPR2, CLEC4E, WIPI2, LILRB5, CFAP410, NLRP3, A4GNT, CHST10, FBXO40, MASP1, LINC00652, HS3ST3B1, H2BC15, BRCC3, MR1, HTR5A, GP5, BCO1, ZNF12, PARD6A, ZNF460, PHF20L1, TAF1A, SMO, PHTF1,
AAMP, MC2R, KDM5A, KCNQ1DN, IL1A, KIF25, CCT8L2, PRUNE1, ADAP1, SLC39A9, PRKCQ, GRIN2B, ARHGAP12, H4C2, WHR1, MDM2, YIPF6, PTPN2, PKDREJ, ELK4, SERPINA3, PCSK7, YY2, SRPK1, CAMKK2,
CUL5, ITPKA, ZFTRAF1, CYLC1, PKN2, PIK3CG, DSTYK, PRPF38B, KLHL20, RNASEH2B, PECR, GPR27, SIGLEC7, IQSEC3, ZNF550, OR3A3, FAM20B, ALOXE3, KIR2DL1, GPR137, ARFIP1, DYNC1LI1, DHX29, H4C6, HLA-DOA,
NEUROD6, CXCL2, FOXE3, WRNIP1, GABARAPL1, WDR48, ANKRD2, CDKN2D, CYP19A1, GALNT3, PHEX, FBP2, SMIM2, PCDHA3, CNR2, TTTY2, ID2B, CHMP1B, HIF1AN, TAF7L, ZMYM6, FBXW10B, PPARD, HIPK3, PTPRJ,
PPFIA3, IQSEC2, HTR7, TBC1D31, IRGQ, PTPN22, PPP1R3A, RPA4, MC3R, PHKG1, IQCE, FICD, OR6A2, TSPO2, TEX15, CYTH2, KRT85, TUBA8, PI4K2A, SMARCA5, DCAF13, IKZF1, NTSR2, CD101, NCR1

Down-regulated or lower (300):
AARSD1, ABCC8, ABCG4, ACSM1, ACTL7B, ADAM19, ADAM20, AIRE, AKAP5, ALDH1B1, ALG12, AMACR, AMELY, ANAPC1, ANTXR1, APBA3, APTX, ARID5A, ASMT, ATP6V0A2, AURKA, BCKDHB, BCL9, BRD7P3, C12orf43,
C1orf159, C3orf36, CABP5, CACTIN, CAST, CCDC51, CCDC57, CCDC85B, CCIN, CCN1, CCNB1, CCR10, CDC23, CDK10, CDR2, CENPO, CEP97, CHRD, CHRND, CHST3, CLN6, COL19A1, COL4A1, COL4A2, CPSF6,
CRYBA4, DBH, DCTPP1, DDX28, DDX47, DIPK1A, DISC1, DNAJC8, DRD4, DUS2, DXO, EDN2, EEF1A1, EEF1AKMT2, EEF1G, EFCC1, EMX1, ESS2, EXOC7, EXOSC2, FAM149B1, FAM162A, FANCA, FANCC, FASTKD2,
FKBPL, FOXC2, GCGR, GGA3, GPATCH4, GPR25, GPR39, GRB10, GRM7, GRTP1, GTF3C2, GTF3C4, GTSE1, H2AP, HACL2, HAND2, HAUS5, HDAC6, HEYL, HJURP, HOXB8, HTR1D, HYAL3, HYDIN, IFNB1,
IL16, IL5RA, IPPK, JMJD6, KAT2A, KCNH4, KDM2A, KDM3A, KDM4C, KIF24, KLHL18, KRT19P2, KRTAP5-9, LARGE1, LGI2, LIMD2, LINC03124, LMO7, LOC100129648, LPAL2, LRIT1, LRRC1, LRRC14, LTA, LY6G6E,
LZTS1, MAPK1IP1L, MAPK8IP3, MBL1P, MED16, MED27, METTL3, MGAT3, MGAT5, MLH3, MLLT10, MRPL35, MRPL58, MRTFA, MTNR1A, MUS81, MYCN, MYCNOS, MYF5, NAA80, NCAPH, NCAPH2, NCBP1, NEUROG1, NF2,
NLE1, NPR2, NRG1, NRP2, NUP85, OAZ3, ONECUT1, OR2B6, OR7C1, OTUD7B, PAPPA, PATZ1, PAX7, PCBD1, PCDHGC3, PDCL, PDE11A, PES1, PGP, PHAF1, PIGO, PLEKHG3, POFUT1, POLDIP2, POLL,
POLR1E, POLR3F, POU2F2, POU6F1, PPIA, PPIL2, PPP2R5D, PPRC1, PQBP1, PRSS12, PRSS53, PTGER1, PTH1R, PTPN21, PUM3, PUS1, PUS7L, PYGL, QPCTL, RACK1, RAD51, RAI1, RAPSN, RECQL5, RFX3,
RGR, RPL12, RPL17, RPL24, RPL27, RPL3, RPL30, RPL37, RPL5, RPL7A, RPL9, RPN1, RPS10, RPS12, RPS13, RPS15A, RPS16, RPS27, RPS29, RPS3A, RPS4X, RPS6, RPSA, RRP7A, RRP8,
SAMD4A, SCAND2P, SCIN, SCLY, SCNN1B, SCO2, SEC22A, SEC61B, SFI1, SH2D3A, SH3TC2, SHB, SIPA1L3, SLC38A12, SMAD9, SNAPC3, SNAPC5, SNRPA1, SNU13, SPPL2B, SPTBN5, SPTLC2, SRPX2, ST8SIA2, STK11,
STMN3, STRADA, SUZ12P1, TACR1, TAF9, TAS2R7, TBX6, TEFM, TGFB2, THG1L, TIMELESS, TMCO6, TOP3A, TOP3B, TPI1, TPM1, TRAF6, TRAIP, TRAV8-3, TRIM26, TRIM62, TRIO, TRMO, TRMT1, TROAP,
TRPC3, TTC21B, TTC27, TTC31, TUBG2, TUBGCP4, UMPS, UNC45A, USP12, VPS16, VPS50, WDR25, WIF1, XPNPEP3, YJU2, ZBTB1, ZBTB5, ZC3H7B, ZNF16, ZNF174, ZNF35, ZNF408, ZNF484, ZNF692, ZSCAN12
